# PRIMA1

Organism: Homo sapiens
Source: Enrichr library LINCS L1000 Chem Pert Consensus Sigs
Set type: genes differentially expressed after treatment with a drug or compound
Resource: https://maayanlab.cloud/sigcom-lincs/#/Download

Up-regulated or higher (247):
ACTB, ADD3, ADGRG2, ADGRG6, AKR1B10, ALG6, ANKRD17, ANP32A, ANP32E, ARHGEF12, ASF1A, ASPH, ASPM, AURKA, AUTS2, BARD1, BCLAF1, BRCA1, BTBD3, BTG3, BUB1, C2CD5, CACYBP, CADM1, CAPRIN1,
CBFB, CBX1, CBX5, CCNA2, CCNB1, CCND1, CCNE2, CD69, CDC20, CDC7, CDCA8, CDH1, CDK1, CDK2, CEMIP2, CENPF, CEP55, CHORDC1, CKS1B, CLEC11A, CNOT6, COL1A2, COL2A1, COL3A1, COL4A3,
COL4A6, CP, CPOX, CTDSPL, DCK, DCPH1, DHFR, DICER1, DLGAP5, DNAJA1, DNAJB1, DNAJC9, DPY19L1, DTL, DUSP1, ECT2, EFHD1, EIF1AY, EIF4G2, ENO1, EPCAM, EREG, FAM3C, FANCG, FANCI,
FANCL, FBLN1, FEN1, FGB, FGG, FOCAD, FOXM1, GALNT10, GINS1, GINS2, GPD1L, GPSM2, GRAMD1C, GTSE1, HACD2, HAT1, HELLS, HMG20A, HMGA2, HMGB1, HMGB2, HMGB3, HNRNPA2B1, HNRNPD, HNRNPH1,
HNRNPM, HNRNPR, HOOK2, HPF1, HPGD, HSP90AA1, HSPA1A, HSPA8, HSPE1, HSPH1, ICMT, ID1, ID3, INA, IRS1, ISOC1, ITM2C, JPT2, JUN, KDM5D, KIF11, KIF14, KIF15, KIF18B, KIF20A,
KIF4A, KNTC1, LAMP5, LANCL1, LAPTM4B, LBR, LMNB1, LSM5, LSM6, LYPD1, MAD2L1, MAP2K6, MCM10, MCM2, MCM3, MCM4, MCM5, MCM6, MCM7, MELK, MMD, MPPED2, MSH2, MSH6, MSX1,
MYBL1, MYLK, MYO10, NASP, NCOA2, NDC80, NEK2, NEK7, NETO2, NSF, OIP5, PAICS, PAPSS1, PARP1, PARP2, PBK, PCDH9, PCLAF, PCNA, PEG3, PFAS, PGAM1, PKIA, PKM, PLCXD1,
PLK1, PNN, PODXL, POLE2, POU2AF1, PPIP5K2, PPP2R1B, PRC1, PRKDC, PRR11, PTCH1, PTGS2, PTTG1, RAB15, RACGAP1, RAD54B, RASA1, RB1, RFC3, RFC4, RIN2, RPS4Y1, RRM1, RRM2, SCUBE2,
SDC1, SFRP1, SHCBP1, SLBP, SLIT2, SMARCA2, SMARCA5, SMC2, SMC4, SMCHD1, SON, SPDL1, SPRED2, SRSF1, SRSF7, STMN1, TACC3, TBL1XR1, TCERG1, TFDP1, TIA1, TMEM131, TMEM14A, TMEM97, TMPO,
TOP2A, TPBG, TPX2, TRA2B, TRIP13, TSPYL4, TSPYL5, TUBB4B, TYMS, UBA6, UBE2C, UBE2E3, UBR7, UGT2B28, UNC13B, USP1, VRK1, WEE1, YLPM1, ZBTB20, ZNF638, ZWINT

Down-regulated or lower (237):
CCN5, ICAM1, DYRK3, CYP51A1, ELOB, NUPR1, HACD1, CXCL8, IL1RN, CCL20, ZNF394, SYT1, PSMB9, NEU1, TSC22D3, PKN1, NOP53, REG1A, RGS10, MMP10, BUD31, SMAD3, GYPC, ADAMTS5, SPP1,
VEGFA, FADS3, BCL3, PELI2, ASAH1, HSPB8, DEPP1, CLEC2B, NPEPL1, JAG1, STUB1, MKNK2, PCK2, PLAAT3, ZBTB18, STK26, RSL24D1, KRT14, IER3, NEBL, FTH1, MAOB, VAT1, HBP1, KRT6A,
BLVRB, CTH, COXFA4L2, IL32, TPSAB1, MYC, KLK10, EMP3, CD48, CRYAB, PLTP, CXCL1, ADAMTS1, NCF2, INSIG1, IGFBP2, IFITM3, CXCL6, ARHGEF2, RPL36, INHBA, CLCA4, SLC67A1, SGK1, DNAJB9,
RAB9A, TPSB2, AKR1C3, LITAF, ABHD4, AOX1, S100A9, IFI30, PKIG, POLD4, LDLR, SLC1A1, IPO13, RRAGD, SHMT2, CTSD, PLK2, HMOX1, ALDH1A3, WFDC1, XBP1, CPVL, NPC1, TFF1, NME4,
SNRPD2, CD52, CLDN10, SAMD4A, CEBPG, MYL5, KLK11, NDUFA3, CYP1B1, RRAS, ARMCX1, TSPAN1, NFIL3, TNNT1, DOK5, YME1L1, TNIP1, ERCC1, TNFAIP2, PIK3IP1, GPX3, MXI1, FCN1, MME, RPRM,
LGALS4, P3H2, NSDHL, TGFA, AKAP8L, CTSS, S100A8, VSIG4, ECI1, FYN, SCD, SESN1, SLC7A11, POLR2I, DRAM1, CDKN1A, HSD17B6, CAPG, AKAP12, DDIT3, UGCG, GATA6, RIOK3, TES, GPX4,
DDIT4, NPL, TGFBR3, KCMF1, ADA, QPCT, FSTL3, TCTA, SERPINB6, RPS5, CSTA, OPTN, CAMLG, PLIN2, TNXB, MSRB2, FPR1, CCR7, ADAMDEC1, PTGES, MAMLD1, WBP2, THEMIS2, LCN2, SSR4,
IDI1, CHPT1, PLA2G2A, MSMO1, CST1, SLC3A2, PDZK1IP1, LMCD1, ASNS, CFB, RELB, WIPI1, CXCL5, CD86, TRIB3, S100A14, CPB1, FUCA1, P2RX4, DCLK1, MAFB, CTTN, APOC1, ACKR3, PTRH2,
CBS, NINJ1, DHCR7, NQO2, SERPINB1, PITPNC1, GRB7, CLDN5, KLF9, PRUNE2, CHI3L1, S100A12, CYBRD1, TNFRSF10B, PSAP, CD55, PIEZO2, ATF4, NNMT, CD163, RALA, CCL18, ME1, IFITM1, CDK7,
TUFT1, NMU, SAT1, HMGCS1, KYNU, TNFAIP6, CD14, VCAM1, ADGRE5, SERPINA3, RARRES2, SPINK4
